Organism: Mus musculus
Source: Enrichr library TF Perturbations Followed by Expression
Set type: genes differentially expressed after knockdown, knockout, mutation or overexpression of the named gene
Resource: http://www.ncbi.nlm.nih.gov/geo/

Up-regulated or higher (223):
Mapk7, Gpr171, Slc47a1, Capns2, Lce3c, Gpr18, Pla1a, Lypd3, Pdk4, Hmcn1, Fos, Aspg, Cd300lg, Fhdc1, Pinlyp, Lce3b, Mybpc1, Nrap, Evpl, Them5, Isg15, Mypn, Psapl1, Myh8, Lce1d,
Krt32, Hrnr, Blk, Egln3, Il1r2, Nppa, Irag2, Myom2, Cxcl14, Atp2a1, Ctps1, Ch25h, Casq1, Lgals7, Edem3, Ppp1r3d, Tgm3, Dmkn, Cdsn, Milr1, Grin2c, Itgb1bp2, Myl3, H19, Tmem40,
Zbed6, Tlr1, Cxcr5, Pprc1, Zmynd15, Serpinb11, Pvalb, Ly6d, Noct, Orm2, Anxa9, Lce3a, Pou2af1, Rgs1, Vps52, Src, Cd19, Tnnc2, Cysrt1, Synpo2l, Trim5, Mybpc3, Amhr2, Ehd4, Cxcl5,
Krt4, Bex2, Spib, Hpx, Krt5, Tnnt3, Xpr1, Gdf10, Mbd1, Rbm45, Lce1c, Blnk, Acta1, Hsd17b2, Hspa1a, Mylpf, Eppk1, Ccnb1ip1, Exd1, Fbp2, Gpr68, Scgb3a1, Dyrk3, Serpine1, Mcoln2,
Cxcl1, Nfil3, Prg4, Lama1, Hspa1b, Tnni1, Actn3, Thbs1, Crabp2, Lgi4, Polr3g, Klk10, Il36a, Maff, Tnni2, Has1, Bex1, Smtnl1, Ighg1, Asprv1, Sbsn, Myot, Col17a1, Calml3, Muc5b,
Krt13, Areg, Galnt15, Golm2, Btg2, Fgl2, Adi1, Myo1f, Gpc3, Itgbl1, Crct1, Cst8, Rpl3l, Ucp1, Clu, Neb, Krt78, Ltf, Cd79a, Plcxd3, Crisp1, Timp1, Ccl22, Lypd5, Bank1,
Sprr3, Rbmxl2, Ccl17, Mybpc2, Mmachc, Sprr1a, Ctxn3, Itga6, Fam25a, Spink5, MT2A, Gpatch4, Sprr1b, Mss51, Fam107a, Tgm1, Unc5c, Tnfrsf13c, Ndel1, Junb, Cib1, Arhgef37, Serpinb12, Plcxd2, Lmcd1,
Dcaf17, Dnm3os, Adamts15, Esm1, Asb5, Ccl8, Jchain, Krtdap, Krt15, Egr1, Myh1, Metap1d, Cd14, Loricrin, Myom1, Calhm6, Mzb1, Max, Ccdc122, Dstn, Slc10a6, Klk11, Lilrb4a, Agr2, Mt4,
Gfpt2, Alox12b, Sphk1, Ighm, Cidea, Cnfn, Fbp1, Rsad2, Aqp4, Ms4a1, Lce1b, Apob, Adam8, Kprp, Cers3, DEFB104A, Ddx59, Clk4, Smg7, Ier5, Pkp1, Ighg3, Ada

Down-regulated or lower (197):
Gstm1, Nfe2l2, Gap43, Ncr1, Tbxas1, Mfap5, Gzma, Aplnr, Slc48a1, Ptprg, Pir, Gsta4, Padi4, Pamr1, Mest, Kcnn2, Cbr1, Cyb5a, Trim68, Gsta3, Srpx2, Rrm2, Osgin1, Otub1, Cwc22,
Ndufaf5, Gsta2, Aox1, Nqo1, Ildr2, Zfp69, Arsj, Camkk1, Gdpd3, Ppbp, Nkg7, Bbof1, Angptl1, Morn3, Gbe1, Ankrd66, St6galnac1, Slc67a2, Fam171b, Ro60, SULT1D1P, Chst8, Gsr, Melk, Sord,
Gpr153, Cp, Erc2, Tk1, Wnt5a, Prf1, Mterf2, Ggt1, Kif7, Ntf5, Popdc3, Osbpl10, Tlcd2, Rsph1, Cyp1b1, Tmem231, Fetub, Rab15, Bpifb1, Rnaseh2b, Tmem117, Usp2, Gstm2, Baiap2l1, Chn2,
Pgd, Abcb6, Olfml1, Stmn2, Slurp1, Gclc, Hoxa5, Acox2, Tmem14c, Ptgfr, Pop4, Ppp1r1b, Gdf15, Gria3, Agrp, Iqub, Blvrb, Clec11a, Amy1, Me1, Fmo3, Gsg1l, Mcm6, Fgfbp1, Ackr2,
Vnn1, Ap4m1, Mgst2, Fpr1, Gsta1, Creld1, Eva1a, Gclm, Klhl42, Tril, Rbm46, Ugt1a10, Cxcl10, ADH1A, Cpxm1, Reep6, Krt79, Cxcr6, Cbr3, Adh7, Map4k2, Npl, Ptgr1, Pon1, Clec1b,
Eif2ak4, Sh2d1a, Kyat3, Gpr34, Slc25a12, Acsm1, Fam216b, Slc7a11, Marco, Mt3, Clec10a, Pla2g4b, Pglyrp1, Lypd6b, Mmp12, Smoc2, Slc40a1, Rnf128, Uchl1, Il36g, Slc2a6, Eif5a2, Htr2b, Gpx2, Nol3,
Psmc3ip, Aldh1l2, Gstm3, Rgl1, Txnrd1, Efcab10, URAHP, Tmem205, Tmprss4, Tmem53, Pxdc1, Krt85, Mrap2, Klrd1, Adora1, Susd2, Gss, Entpd5, Gsto1, Igf1, Prkca, Il15, Aldh3a1, Cthrc1, Wasf1,
Veph1, Steap2, Slc6a15, Srxn1, Cd99, Cd177, Slc15a2, Igfbp2, Slc5a12, Layn, Pcbd1, Ccl5, Gzmb, Creg1, Hpcal4, Tgif1, Cst7, Prdm8, H2bc18, Abcc3, Sft2d3, Lypd2

Gene list: NFE2L2 KO MOUSE GSE18344 CREEDSID GENE 960
Study: GSE18344
